# Ivermectin_NCI-H661

Organism: Homo sapiens
Source: Harmonizome dataset Tahoe Therapeutics Tahoe 100M Perturbation Atlas
Set type: drug perturbation
Association: gene-drug perturbation associations by differential expression of gene following drug perturbation
Measurement: gene expression by RNA-seq

Ivermectin perturbation in NCI-H661 cell line (Tahoe Therapeutics)

Increased expression (100):
- PEG10 (paternally expressed 10)
- HSP90AB1 (heat shock protein 90 alpha family class B member 1)
- CENPF (centromere protein F)
- HMGB2 (high mobility group box 2)
- CKAP5 (cytoskeleton associated protein 5)
- NPM1 (nucleophosmin 1)
- PRR16 (proline rich 16)
- POLR2B (RNA polymerase II subunit B)
- BLTP1 (bridge-like lipid transfer protein family member 1)
- OSBPL8 (oxysterol binding protein like 8)
- ITGB1 (integrin subunit beta 1)
- ANXA5 (annexin A5)
- CRISPLD1 (cysteine rich secretory protein LCCL domain containing 1)
- FUBP1 (far upstream element binding protein 1)
- HNRNPA1 (heterogeneous nuclear ribonucleoprotein A1)
- RPL3 (ribosomal protein L3)
- PRPF8 (pre-mRNA processing factor 8)
- POTEF (POTE ankyrin domain family member F)
- NUP58 (nucleoporin 58)
- CCNA2 (cyclin A2)
- PNN (pinin, desmosome associated protein)
- DST (dystonin)
- MYH9 (myosin heavy chain 9)
- PRKDC (protein kinase, DNA-activated, catalytic subunit)
- NCKAP1 (NCK associated protein 1)
- CENPE (centromere protein E)
- G2E3 (G2/M-phase specific E3 ubiquitin protein ligase)
- PSMD14 (proteasome 26S subunit, non-ATPase 14)
- GARS1 (glycyl-tRNA synthetase 1)
- CEP192 (centrosomal protein 192)
- FNBP1L (formin binding protein 1 like)
- ZFAND3 (zinc finger AN1-type containing 3)
- FAT1 (FAT atypical cadherin 1)
- CCNL1 (cyclin L1)
- YWHAQ (tyrosine 3-monooxygenase/tryptophan 5-monooxygenase activation protein theta)
- DIDO1 (death inducer-obliterator 1)
- FXR1 (FMR1 autosomal homolog 1)
- ACTN4 (actinin alpha 4)
- LAMC1 (laminin subunit gamma 1)
- TCP1 (t-complex 1)
- ZNF146 (zinc finger protein 146)
- SREK1 (splicing regulatory glutamic acid and lysine rich protein 1)
- YAP1 (Yes1 associated transcriptional regulator)
- MKI67 (marker of proliferation Ki-67)
- TRIO (trio Rho guanine nucleotide exchange factor)
- DPY19L1 (dpy-19 like C-mannosyltransferase 1)
- PABPC1 (poly(A) binding protein cytoplasmic 1)
- FIGN (fidgetin, microtubule severing factor)
- TRPC4AP (transient receptor potential cation channel subfamily C member 4 associated protein)
- WWTR1 (WW domain containing transcription regulator 1)
- RBM39 (RNA binding motif protein 39)
- CPNE8 (copine 8)
- PDS5B (PDS5 cohesin associated factor B)
- SUCO (SUN domain containing ossification factor)
- SETD5 (SET domain containing 5)
- MIER1 (MIER1 transcriptional regulator)
- USP3 (ubiquitin specific peptidase 3)
- MATR3 (matrin 3)
- ECT2 (epithelial cell transforming 2)
- MRE11 (MRE11 double strand break repair nuclease)
- LBR (lamin B receptor)
- USP14 (ubiquitin specific peptidase 14)
- UBE2D3 (ubiquitin conjugating enzyme E2 D3)
- ATF7IP (activating transcription factor 7 interacting protein)
- EIF3A (eukaryotic translation initiation factor 3 subunit A)
- HNRNPM (heterogeneous nuclear ribonucleoprotein M)
- SRRT (serrate, RNA effector molecule)
- RAD23B (RAD23 nucleotide excision repair protein B)
- SP3 (Sp3 transcription factor)
- AKT3 (AKT serine/threonine kinase 3)
- URI1 (URI1 prefoldin like chaperone)
- ADAM9 (ADAM metallopeptidase domain 9)
- ARID1A (AT-rich interaction domain 1A)
- EPB41L2 (erythrocyte membrane protein band 4.1 like 2)
- CNOT4 (CCR4-NOT transcription complex subunit 4)
- TEX11 (testis expressed 11)
- HBS1L (HBS1 like translational GTPase)
- PPIL4 (peptidylprolyl isomerase like 4)
- TLK2 (tousled like kinase 2)
- EIF4G2 (eukaryotic translation initiation factor 4 gamma 2)
- DCBLD2 (discoidin, CUB and LCCL domain containing 2)
- DNAJC5 (DnaJ heat shock protein family (Hsp40) member C5)
- EIF5AL1 (eukaryotic translation initiation factor 5A like 1)
- CDC27 (cell division cycle 27)
- U2SURP (U2 snRNP associated SURP domain containing)
- TWSG1 (twisted gastrulation BMP signaling modulator 1)
- DHFR (dihydrofolate reductase)
- TSR1 (TSR1 ribosome maturation factor)
- WDR26 (WD repeat domain 26)
- DHX15 (DEAH-box helicase 15)
- CDC42BPA (CDC42 binding protein kinase alpha)
- ZNF292 (zinc finger protein 292)
- ETNK1 (ethanolamine kinase 1)
- UBR4 (ubiquitin protein ligase E3 component n-recognin 4)
- KCTD3 (potassium channel tetramerization domain containing 3)
- RTTN (rotatin)
- KDM1A (lysine demethylase 1A)
- SET (SET nuclear proto-oncogene)
- G3BP1 (G3BP stress granule assembly factor 1)
- WASL (WASP like actin nucleation promoting factor)

Decreased expression (100):
- HSPA5 (heat shock protein family A (Hsp70) member 5)
- ADGRL2 (adhesion G protein-coupled receptor L2)
- PCDH9 (protocadherin 9)
- CTNNA2 (catenin alpha 2)
- IMMP2L (inner mitochondrial membrane peptidase subunit 2)
- RBMS3 (RNA binding motif single stranded interacting protein 3)
- ERBB4 (erb-b2 receptor tyrosine kinase 4)
- CADM2 (cell adhesion molecule 2)
- VIM (vimentin)
- GAPDH (glyceraldehyde-3-phosphate dehydrogenase)
- ROBO1 (roundabout guidance receptor 1)
- TMSB10 (thymosin beta 10)
- CDH6 (cadherin 6)
- COL3A1 (collagen type III alpha 1 chain)
- RPS16 (ribosomal protein S16)
- RPS8 (ribosomal protein S8)
- PTMA (prothymosin alpha)
- PLPP1 (phospholipid phosphatase 1)
- WSB1 (WD repeat and SOCS box containing 1)
- SNX6 (sorting nexin 6)
- RALGAPA1 (Ral GTPase activating protein catalytic subunit alpha 1)
- COL1A2 (collagen type I alpha 2 chain)
- BMPR2 (bone morphogenetic protein receptor type 2)
- CDH10 (cadherin 10)
- SIPA1L3 (signal induced proliferation associated 1 like 3)
- FNDC3B (fibronectin type III domain containing 3B)
- TPT1 (tumor protein, translationally-controlled 1)
- PHIP (PHIP subunit of CUL4-Ring ligase complex)
- RPL35A (ribosomal protein L35a)
- MDK (midkine)
- ZEB2 (zinc finger E-box binding homeobox 2)
- GNAS (GNAS complex locus)
- SMYD3 (SET and MYND domain containing 3)
- RPS6 (ribosomal protein S6)
- RPS27A (ribosomal protein S27a)
- ACTG1 (actin gamma 1)
- KDM3A (lysine demethylase 3A)
- ITGAV (integrin subunit alpha V)
- PARD3B (par-3 family cell polarity regulator beta)
- GPC3 (glypican 3)
- NRG1 (neuregulin 1)
- RAD51B (RAD51 paralog B)
- RPLP1 (ribosomal protein lateral stalk subunit P1)
- ZC3HAV1 (zinc finger CCCH-type containing, antiviral 1)
- AHNAK (AHNAK nucleoprotein)
- MARCHF6 (membrane associated ring-CH-type finger 6)
- PDIA3 (protein disulfide isomerase family A member 3)
- TUT4 (terminal uridylyl transferase 4)
- NEBL (nebulette)
- SEMA3A (semaphorin 3A)
- TNRC6B (trinucleotide repeat containing adaptor 6B)
- SOX2 (SRY-box transcription factor 2)
- TTC28 (tetratricopeptide repeat domain 28)
- ENO1 (enolase 1)
- COL11A1 (collagen type XI alpha 1 chain)
- NPAS3 (neuronal PAS domain protein 3)
- SYT1 (synaptotagmin 1)
- EMP1 (epithelial membrane protein 1)
- ADGRV1 (adhesion G protein-coupled receptor V1)
- RPS12 (ribosomal protein S12)
- NCAM2 (neural cell adhesion molecule 2)
- GNB1 (G protein subunit beta 1)
- SEMA3C (semaphorin 3C)
- RPL37 (ribosomal protein L37)
- PGK1 (phosphoglycerate kinase 1)
- RAB31 (RAB31, member RAS oncogene family)
- P4HA1 (prolyl 4-hydroxylase subunit alpha 1)
- ANKRD33B (ankyrin repeat domain 33B)
- PPP1R12A (protein phosphatase 1 regulatory subunit 12A)
- RPS24 (ribosomal protein S24)
- RPS13 (ribosomal protein S13)
- IRF2BP2 (interferon regulatory factor 2 binding protein 2)
- PRELID2 (PRELI domain containing 2)
- KCNQ5 (potassium voltage-gated channel subfamily Q member 5)
- RPL26 (ribosomal protein L26)
- CALR (calreticulin)
- AKAP9 (A-kinase anchoring protein 9)
- TSC22D2 (TSC22 domain family member 2)
- RBM20 (RNA binding motif protein 20)
- HSP90B1 (heat shock protein 90 beta family member 1)
- GULP1 (GULP PTB domain containing engulfment adaptor 1)
- TENM3 (teneurin transmembrane protein 3)
- RPS21 (ribosomal protein S21)
- RPL23 (ribosomal protein L23)
- ISG15 (ISG15 ubiquitin like modifier)
- B2M (beta-2-microglobulin)
- RPL37A (ribosomal protein L37a)
- NAP1L1 (nucleosome assembly protein 1 like 1)
- SPAG9 (sperm associated antigen 9)
- CDH19 (cadherin 19)
- CTNNA3 (catenin alpha 3)
- YWHAE (tyrosine 3-monooxygenase/tryptophan 5-monooxygenase activation protein epsilon)
- FTL (ferritin light chain)
- UPP1 (uridine phosphorylase 1)
- MEIS2 (Meis homeobox 2)
- RPLP2 (ribosomal protein lateral stalk subunit P2)
- FOXP2 (forkhead box P2)
- KMT2C (lysine methyltransferase 2C)
- CDK13 (cyclin dependent kinase 13)
- VPS13B (vacuolar protein sorting 13 homolog B)
